Gene set: CLPP_KO_GSE40207_382_mouse_heart
Species: Mus musculus (genes given as human orthologs)
Database: Harmonizome dataset GEO Signatures of Differentially Expressed Genes for Gene Perturbations
Study: GSE40207
Link: http://www.ncbi.nlm.nih.gov/geo/query/acc.cgi?acc=GSE40207
Set type: gene perturbation
Association: gene-gene associations by differential expression of gene A following perturbation of gene B
Measurement: gene expression by microarray

Increased expression (268):
EGR1 GPRC5B IGF2 BCL10 TRIM6-TRIM34 GRB7 TTR TMEM45B THRAP3 CD1D LILRB4 OASL MAPK6 STX1B PLEK BCL2L10 UCP1 ARHGAP6 SLC9B1 SPRN SYT16 SLITRK2 PPP1R15B YARS1 PSMB10
TBC1D25 QPCTL UBA7 PLPP6 ADIPOQ SFRP2 ETV3 ZZZ3 EARS2 GOLGA3 PHF11 PYCR1 HEXD RTP4 EFHC1 SCLT1 ZDHHC15 AFAP1L1 AMN DUSP4 SKP2 TENM4 CBX1 STARD10 MYC
TMEM163 TNFSF11 ACAA1 TMCO5A LAD1 VDAC1 IRF9 CDHR2 CDO1 RSAD2 STX11 AFAP1 GCLM GBP4 GSTA5 WWP2 SALL3 BARX2 FCER1G PHGDH BRCA2 ADCY8 FGF21 CXCL13 MLANA
ERBIN SND1 TCEAL8 PARP10 VSIG4 PRR3 CDKN1A SCARA3 AKR1E2 SLFN13 EBI3 FMOD RBP4 CD274 PNMA1 EMID1 NMD3 TMPRSS6 INPPL1 AZGP1 CSRP2 RTN3 BPGM GBP7 IFIT1B
FLOT1 ADNP2 DHX9 PSMB2 SLC38A1 EMILIN2 DNPH1 CLN3 TMEM51 ZCCHC7 HLA-G BHLHE23 PAX7 TCHHL1 GBP6 MLIP HOXC13 ALB MRPS17 LGALS9B PCBD1 DENND11 PLAC8 TMEM222 CDH11
FGF12 UCHL1 TMEM201 PGK2 PPP2R5A IFIH1 HAPLN1 NLRC5 SLC3A2 CELA3B PPM1G NUPR1 NAXE SLC7A5 DDIT3 KRT19 GALNT12 SEM1 CBX2 HEXA SLC29A2 MPND SPTLC2 TICRR TARS3
HLTF TRIB3 SARS1 IFI44 PGBD1 MSRA MAPDA CDH4 GDF15 SF3B6 PCYT2 N4BP2L1 NME2 SCD ALDH18A1 ACVR1C ZNF226 BEX3 ALDH1L2 GBP2 APOA2 GNB3 ZBTB26 ANGPTL6 RALA
LHX6 IFIT2 SERPINA1 PTH KIF18A IRF1 PTPRC APOD LRRN4 DDX60 FAM227A FNIP2 CHAC1 ELP3 ALPK1 CIAO2A ZFP28 FRRS1 MOCS3 PRDX5 PLAGL1 VSIG8 MTHFD2 ARHGAP9 CHRNA5
IRF7 CCL2 UPK2 SGSH S1PR2 TNFSF10 ZMAT5 TYRP1 GARS1 OAS1 KRAS FOXA1 STAT1 IRGM IFI35 GNMT NT5DC2 LECT2 COL1A1 NOC4L AHCYL1 VCAN AMIGO2 FYTTD1 PRM3
FASN TPRG1L DKK3 LAMB2 FNDC4 COA8 GJD4 HK1 IFIT3 CFB CXCL10 DHRS1 TRPA1 SLC7A7 ZNF341 MYO3B TINAG INPP5B USP18 PLEKHO2 MOB3A TMEM119 HPX CENPM SLAMF1
ASNS PSMB8 WASHC3 OAS2 ATF5 UPF1 MAGED2 HMCN1 RBM4B PSMB9 COL10A1 THRB LGALS3 CNN1 MYO16 CPPED1 LGALS3BP PTPRT

Decreased expression (211):
PHACTR3, IL15, GCHFR, EIF2A, ATRN, TEX2, KBTBD3, NUDT6, LPAR6, S100G, PFKFB1, COQ10B, SPDEF, SERPINE1, CNTN5, RCHY1, PDP2, CAMLG, ZNF775, PHKG1, FRAT2, DCAF12, ABHD3, BEST2, ARHGAP19,
BRCA1, SKAP2, YKT6, PRDM15, CAPN3, DAG1, SPARC, SLC22A3, WIPI2, ASPN, HEMGN, FAM81A, HSPA1L, ABCF2, DGKH, STARD6, GAS6, IFT70A, HIGD1B, ASB5, SLC36A1, THBS2, SLC6A1, MRPL46, NAA20,
KIF26A, H3C3, RAI2, ZDHHC24, ZDHHC13, ADAMTS12, SLC60A2, P2RY2, SLC6A2, PLA2G5, CMA1, ATP5PF, MRAS, CKS2, KRT222, CCDC149, RASSF9, KLHL1, KCNJ10, AMN1, TMED2, PPP1R3D, XKR8, KERA, MAN2A1,
PHF13, MYLK4, PAPOLG, RSBN1L, ABCB1, EHHADH, GPR22, RELN, SLC17A5, GHDC, NGF, PPP2R2D, SLC18A3, RBP7, IGSF11, LGI1, DPF1, PRCC, MRPL33, EGF, KDM4C, ABHD2, CHAC2, AIPL1, TPK1,
CDH22, REV1, TIGD5, UACA, GFI1, PPARGC1B, KRTAP15-1, LRRTM1, IL10RB, RPL3L, NHERF4, GALNT18, FAT4, TMOD2, BEND5, CLPP, CXCL14, KY, HACL1, UNC50, CARMIL2, ANKRD37, IGSF5, UBE2K, PSMA3,
DYNC2LI1, SOX13, MRPS11, KCNJ15, ORMDL1, MYBPC3, FAM217B, CRTAC1, RHBDL3, MRPL40, SLC46A3, FAM131A, LRFN3, AMY2B, MEOX2, DSP, GDI1, DBT, PRICKLE2, MSH6, ATP23, PGAP3, ZNF585A, NXT1, ZDHHC1,
MSI1, PPM1D, FAH, ANO10, BDNF, TCAIM, ZC3HC1, CHFR, KLHL27, ZMAT1, NOL9, MAPK12, GJC3, CLDN8, PRKAG3, CCK, TBC1D8B, PHTF2, ST13, SCN4B, FKBP7, HSPA12B, APOB, AMY2A, KIAA1614,
SYBU, TRIM14, COX5A, RIBC1, ABRA, NMNAT1, KLHL11, EGLN3, APLNR, RRAS, TMF1, PRR15, VEGFC, ABHD14B, MYOT, ZCCHC24, GPHN, PSMD11, LINGO3, DXO, ERCC1, CEP19, SH3RF2, CYP4A22, LOXL1,
BHLHA9, TRIP13, DUSP15, TMEM17, LRP12, PHB1, ASCL2, IL1RN, NEO1, AOX1, MYCT1
